Organism: Homo sapiens
Source: Enrichr library L1000 Kinase and GPCR Perturbations
Set type: genes differentially expressed after knockdown, knockout, mutation or overexpression of the named gene
Resource: https://clue.io/

Up-regulated or higher (300):
RPL7, HSPA9, RPS10, ZNF180, ACKR5, CNTN5, PHF21A, SRGAP3, ATG5, PKIA, SIN3B, ZNF304, CEP131, URB1, COX4I1, ZNF586, PIGC, NKX3-2, OPRK1, GFRA2, ZBED4, KCNC2, HNRNPF, MTNR1A, ZNF518A,
MRPS11, LIPA, GNL3L, ZC2HC1C, H1-6, NAA40, FARP2, YIPF4, RPS18, TMA7, MST1L, CST5, BRIX1, TRAP1, GPR85, LOC100130331, PDCD1LG2, STARD8, TIMM8A, CDHR2, ZNF200, ANXA2P3, VPS13A, CXCL2, ENTREP2,
HP, EXOSC5, OSBP, DET1, KANK3, UBA1, ANKRD26, BTN2A2, CDC34, DHFR, SAMM50, XPNPEP3, TMSB4Y, SLC4A5, PAF1, PDHA1, CROCC, ZNF208, STAG3L4, MEX3D, LRRC37BP1, CPSF6, MCF2, GJB5, TBCD,
AGRP, MYF5, MLANA, NDUFA2, BICDL1, MCL1, RALBP1, CAMK1, LAS1L, SLC38A4, NENF, FBXO11, SNRK, EFR3B, TUBA1C, LOC100131510, PRKAG2, YEATS4, SSX3, SSRP1, SSX5, ABCB4, MRPL18, TBX1, NNAT,
HK1, CCDC28A, MTFR1, RPS28, TBC1D22A, TRH, PRKG2, KPNA6, SCNN1G, MRPS22, CA11, THAP12, RPS20, MICOS10P1, SLC5A7, YPEL1, TRPC3, TMEM238L, PRKCE, RRN3P1, DNAJB4, OR7E19P, DNAH3, SCAP, P2RY13,
PSMA6, ATP2B3, XRCC6, POLR2F, KDM4C, ZNF350, RPS19, ABCF2, ELOB, DHODH, RAI1, CEP83, CNOT6, MPP2, PSMB7, LRRC40, RPL23A, VPS53, DCAF8, ADGRE3, PHC3, EVI5, NME6, LRRC8D, CEP192,
GARS1, EHMT2, MADCAM1, ARHGAP45, CUL9, CLDN11, COPS5, EDRF1, LARP7, KCND2, PCSK7, CSTF2T, MDM2, ASCC2, ZFR2, MTF2, EPB41L4A-DT, PSG2, SLC68A1, KCNJ4, H3C1, KLHL29, TPP2, TUBA1B, EEF1E1,
ITGB1BP1, ENOX2, MTX2, DAZL, MMP27, ALDOC, SLC9A1, SMG8, FAS, DRICH1, BIN3-IT1, ASMTL-AS1, LAPTM4A, KCNV2, FGF21, GON4L, TLR8, ZFP37, C2CD3, SERPINB4, CHRNA6, KLHL26, MRPS18C, PTK2B, SNRNP200,
ROBO4, CDK20, MAGOH2P, ZNF7, ZFAND5, GGA2, PSMD2, H2AC4, FTH1P5, ITSN1, ZNF160, QTMAN, MAML3, NTHL1, SAP30L, IFNA6, F2RL2, TP53BP2, ZNF135, IDE, TARBP1, VPS37C, AMFR, NDST4, STEAP1,
EEF1A1, NEUROD4, NEURL1, PSG4, CBX8, MTO1, ARHGAP44, CCHCR1, TAOK2, FLT4, HRH4, ATP11B, PIK3C3, TARS2, NUP50, ZNF76, LOC100506653, SCN11A, SLC7A2, VASH1, ABHD11, RPL35A, FAM32A, PSG7, CLCN4,
TPT1, CIDEA, CTH, CXCR4, SDHAP1, HEXA-AS1, HSPBAP1, TOPBP1, ZNF839, NOL12, UQCRQ, KDM4D, TMCO6, SLC25A17, LAMTOR2, B4GALNT1, BRCA1, EIF5A2, APC, PIDD1, TFDP1, ATG7, CNTLN, TRMT13, PEX6,
NPY2R, SPAG11B, ZNF177, SND1, SYT12, ZNF787, HMGN1, SAP30L-AS1, VCX2, STX3, YY2, CCT8, UBC, RIMS2, ABCG1, ACOX1, PDCD6, CKS1B, PCDHGA8, FETUB, SUPT7L, PMEL, RAB38, GEMIN7, PAQR3

Down-regulated or lower (300):
ABO, ADAM19, ADRA1D, ANGPTL8, ANK1, ANO1, APH1A, AQP6, ARHGAP1, ASCL2, ATP8B3, ATXN7L1, AVPR2, BARX2, BAZ2A, BCL3, BIRC5, BTF3, C11orf24, C1orf35, C6orf47, CACNA1B, CAMSAP1, CAMTA2, CAPN10,
CAPZB, CCAR2, CCN6, CCZ1, CDC25C, CDH15, CDON, CENPT, CFAP410, CHD4, CHPF2, CHRDL1, CNOT2, CNTN6, COQ3, CORT, CPAP, CPN1, CRCP, CRX, CT55, CT62, DES, DESI1, DGCR5,
DHDDS, DIO3, DISC1, DKFZP434A062, DKKL1, DNAAF8, DNAJC8, DNASE2B, DNPEP, DOHH, DTX2P1-UPK3BP1-PMS2P11, DUS2, EDN1, EEF2KMT, EFCAB6, EPHA7, EPYC, FANCA, FASTKD2, FBXO7, FGF18, FGF8, FKBP2, FLJ11710, FLOT1,
FRK, GADD45G, GHSR, GIT1, GJC2, GLYAT, GNAT3, GOLIM4, GPALPP1, GRB10, GRIK5, GRK2, GSTT4, GTF3C4, HCFC1R1, HCRTR1, HDAC11, HGH1, HOXB8, HOXD13, HOXD9, HSD17B4, HSPG2, HYI, IFNAR2,
IGHA1, IGLV6-57, IKBKG, IL12RB2, IL36A, INO80B, INSR, INSRR, IQSEC3, IRAK1, IRGC, JMJD7, JPH3, KAT6A, KAT8, KCMF1, KCNA2, KCNC4, KCNF1, KCNQ4, KIAA1549L, KIAA1661, KIF5B, KLF15, KLF17P1,
KLHDC10, KLHL20, KRT24, KRTAP1-3, LEPROT, LGALS9, LHX5, LIMK1, LIMS1, LOC100127886, LOC100131532, LOC100287483, LOC81691, LPAR4, LRRC75B, LTB4R2, LYPLA2, MAP3K20, MAP4K3, MAPK8IP1, MAPK8IP3, MCM10, MEOX1, METAP2, MINK1,
MLL4, MMS19, MNT, MPPED2, MPV17, MTSS2, MYL10, MYL7, NAGLU, NCR1, NDUFAF5, NECTIN1, NEU2, NGDN, NHERF2, NKAIN1, NKX3-1, NRTN, NUDT7, OBSCN, OPRL1, OPRM1, OSGIN2, PAQR4, PARD6B,
PART1, PCBP3, PCNP, PDE12, PDE6A, PDLIM4, PDXK, PEG10, PFDN1, PHF1, PIK3R5, PKMYT1, PKP3, PLA2R1, PLEKHM2, POGK, POM121, PORCN, PPARA, PPP1R26, PRSS53, PTGER2, PTH2R, PTPN6, PYCR1,
RAB6A, RAPSN, RASAL2, RASSF7, RASSF9, RBM34, RCE1, RGR, RGS5, RGS6, RHOQ, RHOT2, RIN1, RNF2, RPL3, RPL30, RPS29, RPS6KB2, RSU1, RTCB, RTEL1, RTN4, RUFY3, RUNX1, RUNX2,
RWDD2B, S100G, S1PR4, SAA3P, SEMA3D, SF3B1, SH3GLB2, SH3YL1, SHARPIN, SIRT6, SLC22A13, SLC22A7, SLC26A1, SLC2A4, SLC30A5, SLC34A1, SLC35C1, SLC35F5, SLC4A2, SLC52A2, SLC5A2, SLC6A20, SLC9A2, SMO, SNTB2,
SOCS1, SOX30, SP100, SPATA2L, SPATA31C2, SPEG, SPICE1, SREK1IP1, SSTR1, SSTR5, STEAP1B, STMN3, SZRD1, TADA3, TAFAZZIN, TCF15, TCL6, TCP11, TEAD3, TERF2IP, TGFB1, TGFBI, TINF2, TMCO1, TMEM186,
TNFRSF10D, TNFRSF12A, TOLLIP, TONSL, TOP3A, TOP3B, TPMT, TRIM17, TRIM3, TSKS, TULP4, UBE2NL, UGDH, VAV2, WNT10B, WSCD2, YES1, YJU2, ZBTB7A, ZBTB7C, ZNF16, ZNF185, ZNF24, ZNF780B, ZNRD2

Gene set: STRADB knockdown 96h HA1E
